Gene set: Genes Changed By 0.32 Mg/Kg PDE10A Inhibitor In Striatum Of HdhQ175 Mice GSE89505
Species: Mus musculus
Database: Enrichr library HDSigDB Mouse 2021
Study: GSE89505
Set type: gene signatures collected for Huntington's disease research
Resource: https://www.hdinhd.org/

Genes (98):
Map3k7cl, Tas1r2, Prdm14, Phlda1, Npsr1, Mat1a, Dusp2, Hand1, Slc16a8, Spag6l, Stx11, Plk3, Stkld1, Arl13a, Slc30a8, Tshb, Hnf1a, Btnl9, Npb, Loxhd1, Amigo3, Midn, Ccdc188, Nrn1l, Klhl40,
Gpr19, Rnf17, Hmmr, Blk, Irs2, Spp2, Adrb1, Lcn2, Prop1, Hoxa1, Spata2l, Ltb4r2, Qprt, Liph, Lrrc69, Samd13, Mir155hg, H3c15, Lrrc26, Tmem184a, Slc10a1, Tmem139, Slc22a2, Scn4a, Kdf1,
Zfp57, Ptprcap, Ccdc198, Pnmt, Fscn2, Clec9a, Rnf183, Pmis2, Hic1, Frk, Magix, Clrn3, Btnl2, Cox7b2, Trav15-1-dv6-1, Cyp26a1, Stk40, Plin1, Junb, Actrt3, Ager, Batf3, Yjefn3, Rad51ap2, Cep295nl,
Fbxo39, Hoxc13, Ccr3, Rasef, Nrtn, Icos, Pdilt, Gjb5, Rab44, Trpm1, Sertad1, Asb10, Sctr, Bcl2l15, Acsbg2, Cebpe, Vgf, Htr4, Xkr9, Nts, Rps13, Kcnk7, Npy2r
